# LJP005 MDAMB231 24H-NVP-BEZ235-0.12

Organism: Homo sapiens
Source: Enrichr library LINCS L1000 Chem Pert
Set type: genes differentially expressed after treatment with a drug or compound
Resource: https://clue.io/

Up-regulated or higher (44):
ICAM1, TPP1, LOC100505650, QPCT, PAX8, ANGPT1, CBLB, TFPI, KRT7, F2RL1, ECHDC2, GBP2, CCL18, SQSTM1, BHLHE41, ORAI3, NUPR1, AHNAK2, SPINT2, DUSP6, DSP, GRN, TNNT1, THEMIS2, PSAP,
GATA3, LXN, PBXIP1, RTN2, PRAME, PHYH, AMIGO2, RNASET2, GABRP, HEXA, VCAN, ANXA4, TRAPPC6A, VAT1, RAC2, GNPDA1, P2RX4, NIPSNAP1, DHRS3

Down-regulated or lower (40):
- ACAT2 (acetyl-CoA acetyltransferase 2)
- AURKA (aurora kinase A)
- BARD1 (BRCA1 associated RING domain 1)
- CCND2 (cyclin D2)
- CDC25A (cell division cycle 25A)
- CDK1 (cyclin dependent kinase 1)
- CDKN3 (cyclin dependent kinase inhibitor 3)
- CENPU (centromere protein U)
- CYCS (cytochrome c, somatic)
- DONSON (DNA replication fork stabilization factor DONSON)
- DTL (denticleless E3 ubiquitin protein ligase adapter)
- FEN1 (flap structure-specific endonuclease 1)
- H2AZ1 (H2A.Z variant histone 1)
- JMJD6 (jumonji domain containing 6, arginine demethylase and lysine hydroxylase)
- MCM3 (minichromosome maintenance complex component 3)
- MCM4 (minichromosome maintenance complex component 4)
- MCM6 (minichromosome maintenance complex component 6)
- MELK (maternal embryonic leucine zipper kinase)
- MYCBP (MYC binding protein)
- NUSAP1 (nucleolar and spindle associated protein 1)
- PARP2 (poly(ADP-ribose) polymerase 2)
- PCLAF (PCNA clamp associated factor)
- PCNA (proliferating cell nuclear antigen)
- PEG10 (paternally expressed 10)
- PFKFB3 (6-phosphofructo-2-kinase/fructose-2,6-biphosphatase 3)
- POLE2 (DNA polymerase epsilon 2, accessory subunit)
- PRPS2 (phosphoribosyl pyrophosphate synthetase 2)
- RANBP1 (RAN binding protein 1)
- REEP1 (receptor accessory protein 1)
- RFC3 (replication factor C subunit 3)
- RFC4 (replication factor C subunit 4)
- RRM1 (ribonucleotide reductase catalytic subunit M1)
- RRM2 (ribonucleotide reductase regulatory subunit M2)
- SLC7A1 (solute carrier family 7 member 1)
- SMC1A (structural maintenance of chromosomes 1A)
- SMC2 (structural maintenance of chromosomes 2)
- SRM (spermidine synthase)
- TFDP1 (transcription factor Dp-1)
- TMPO (thymopoietin)
- ZWINT (ZW10 interacting kinetochore protein)
